Genes Up-Regulated In Influence Of Hdac4 Reduction On Expression In 9 Wk WT Mice GSE38218
Mus musculus, Enrichr library HDSigDB Mouse 2021

Study: GSE38218
Set type: gene signatures collected for Huntington's disease research
Resource: https://www.hdinhd.org/

Genes (148):
- Abi3bp (ABI family member 3 binding protein)
- Ablim3 (actin binding LIM protein family, member 3)
- Acbd7 (acyl-Coenzyme A binding domain containing 7)
- Adk (adenosine kinase)
- Afap1l2 (actin filament associated protein 1-like 2)
- Ampd2 (adenosine monophosphate deaminase 2)
- Angptl1 (angiopoietin-like 1)
- Ankrd29 (ankyrin repeat domain 29)
- Apold1 (apolipoprotein L domain containing 1)
- Aqp6 (aquaporin 6)
- Arg2 (arginase type II)
- Arhgap22 (Rho GTPase activating protein 22)
- Armc9 (armadillo repeat containing 9)
- Btg1 (BTG anti-proliferation factor 1)
- Cacng5 (calcium channel, voltage-dependent, gamma subunit 5)
- Cbll1 (Cbl proto-oncogene like 1)
- Ccn4 (cellular communication network factor 4)
- Cdca7 (cell division cycle associated 7)
- Cdhr1 (cadherin-related family member 1)
- Chn2 (chimerin 2)
- Cited2 (Cbp/p300-interacting transactivator, with Glu/Asp-rich carboxy-terminal domain, 2)
- Col24a1 (collagen, type XXIV, alpha 1)
- Cpa6 (carboxypeptidase A6)
- Crebzf (CREB/ATF bZIP transcription factor)
- Cry1 (cryptochrome circadian regulator 1)
- Csdc2 (cold shock domain containing C2, RNA binding)
- Cys1 (cystin 1)
- Dcx (doublecortin)
- Dennd2a (DENN domain containing 2A)
- Deptor (DEP domain containing MTOR-interacting protein)
- Dlx1 (distal-less homeobox 1)
- Dlx2 (distal-less homeobox 2)
- Dlx5 (distal-less homeobox 5)
- Dlx6 (distal-less homeobox 6)
- Edn1 (endothelin 1)
- Eepd1 (endonuclease/exonuclease/phosphatase family domain containing 1)
- Eml5 (echinoderm microtubule associated protein like 5)
- Eomes (eomesodermin)
- Eya4 (EYA transcriptional coactivator and phosphatase 4)
- F12 (coagulation factor XII (Hageman factor))
- Fam184a (family with sequence similarity 184, member A)
- Fam20c (FAM20C, golgi associated secretory pathway kinase)
- Far1 (fatty acyl CoA reductase 1)
- Fastkd3 (FAST kinase domains 3)
- Fbxo3 (F-box protein 3)
- Filip1l (filamin A interacting protein 1-like)
- Frmd3 (FERM domain containing 3)
- Gpc2 (glypican 2 cerebroglycan)
- Gpsm1 (G-protein signalling modulator 1 (AGS3-like, C. elegans))
- Gpsm2 (G-protein signalling modulator 2 (AGS3-like, C. elegans))
- Grip2 (glutamate receptor interacting protein 2)
- Grm4 (glutamate receptor, metabotropic 4)
- Hey2 (hairy/enhancer-of-split related with YRPW motif 2)
- Hip1 (huntingtin interacting protein 1)
- Hmgb2 (high mobility group box 2)
- Homer2 (homer scaffolding protein 2)
- Hspa1b (heat shock protein family A (Hsp70) member 1B)
- Igf1 (insulin-like growth factor 1)
- Igfbpl1 (insulin-like growth factor binding protein-like 1)
- Igsf3 (immunoglobulin superfamily, member 3)
- Irs1 (insulin receptor substrate 1)
- Itpripl2 (inositol 1,4,5-triphosphate receptor interacting protein-like 2)
- Kank3 (KN motif and ankyrin repeat domains 3)
- Kat2b (K(lysine) acetyltransferase 2B)
- Kcnb1 (potassium voltage gated channel, Shab-related subfamily, member 1)
- Kcnip1 (Kv channel-interacting protein 1)
- Kctd14 (potassium channel tetramerisation domain containing 14)
- Lgr5 (leucine rich repeat containing G protein coupled receptor 5)
- Lima1 (LIM domain and actin binding 1)
- Lipa (lipase A, lysosomal acid type)
- Lrg1 (leucine-rich alpha-2-glycoprotein 1)
- Lrrtm3 (leucine rich repeat transmembrane neuronal 3)
- Map3k1 (mitogen-activated protein kinase kinase kinase 1)
- Mbd2 (methyl-CpG binding domain protein 2)
- Meis2 (Meis homeobox 2)
- Mitf (melanogenesis associated transcription factor)
- Ms4a15 (membrane-spanning 4-domains, subfamily A, member 15)
- Mtus1 (mitochondrial tumor suppressor 1)
- Nav2 (neuron navigator 2)
- Ncapd2 (non-SMC condensin I complex, subunit D2)
- Nmb (neuromedin B)
- Nppa (natriuretic peptide type A)
- Ntn4 (netrin 4)
- Pacsin2 (protein kinase C and casein kinase substrate in neurons 2)
- Pam (peptidylglycine alpha-amidating monooxygenase)
- Pbx3 (pre B cell leukemia homeobox 3)
- Pcbp3 (poly(rC) binding protein 3)
- Pcp4 (Purkinje cell protein 4)
- Pcp4l1 (Purkinje cell protein 4-like 1)
- Pde1c (phosphodiesterase 1C)
- Pdlim7 (PDZ and LIM domain 7)
- Peli2 (pellino 2)
- Pknox1 (Pbx/knotted 1 homeobox)
- Plekha2 (pleckstrin homology domain containing A2)
- Pofut4 (protein O-fucosyltransferase 4)
- Ppargc1a (peroxisome proliferative activated receptor, gamma, coactivator 1 alpha)
- Ppp1cc (protein phosphatase 1 catalytic subunit gamma)
- Ppp3cc (protein phosphatase 3, catalytic subunit, gamma isoform)
- Pptc7 (PTC7 protein phosphatase homolog)
- Prdm1 (PR domain containing 1, with ZNF domain)
- Prm1 (protamine 1)
- Prss23 (serine protease 23)
- Ptprm (protein tyrosine phosphatase receptor type M)
- Rab37 (RAB37, member RAS oncogene family)
- Ramp1 (receptor (calcitonin) activity modifying protein 1)
- Rasa1 (RAS p21 protein activator 1)
- Rassf4 (Ras association (RalGDS/AF-6) domain family member 4)
- Rep15 (RAB15 effector protein)
- Rhcg (Rh family C glycoprotein)
- Rmdn1 (regulator of microtubule dynamics 1)
- Rnd3 (Rho family GTPase 3)
- Rragd (Ras-related GTP binding D)
- S100a5 (S100 calcium binding protein A5)
- Sall3 (spalt like transcription factor 3)
- Scube2 (signal peptide, CUB domain, EGF-like 2)
- Sec14l1 (SEC14-like lipid binding 1)
- Sema3c (sema domain, immunoglobulin domain (Ig), short basic domain, secreted, (semaphorin) 3C)
- Sfrp2 (secreted frizzled-related protein 2)
- Sh3bgrl2 (SH3 domain binding glutamic acid-rich protein like 2)
- Shb (src homology 2 domain-containing transforming protein B)
- Shisa3 (shisa family member 3)
- Slco5a1 (solute carrier organic anion transporter family, member 5A1)
- Smim10l1 (small integral membrane protein 10 like 1)
- Snorc (secondary ossification center associated regulator of chondrocyte maturation)
- Snx7 (sorting nexin 7)
- Sox4 (SRY (sex determining region Y)-box 4)
- Sp8 (trans-acting transcription factor 8)
- Spon1 (spondin 1, (f-spondin) extracellular matrix protein)
- Spsb4 (splA/ryanodine receptor domain and SOCS box containing 4)
- Spx (spexin hormone)
- Stard8 (StAR related lipid transfer domain containing 8)
- Stk38l (serine/threonine kinase 38 like)
- Stoml3 (stomatin (Epb7.2)-like 3)
- Svil (supervillin)
- Tbx21 (T-box 21)
- Th (tyrosine hydroxylase)
- Tll1 (tolloid-like)
- Tmod1 (tropomodulin 1)
- Tmpo (thymopoietin)
- Trdn (triadin)
- Trim62 (tripartite motif-containing 62)
- Trim67 (tripartite motif-containing 67)
- Tshz1 (teashirt zinc finger family member 1)
- Tuba8 (tubulin, alpha 8)
- Tubb6 (tubulin, beta 6 class V)
- Ubash3b (ubiquitin associated and SH3 domain containing, B)
- Wwp1 (WW domain containing E3 ubiquitin protein ligase 1)
- Zic3 (zinc finger protein of the cerebellum 3)
